Organism: Homo sapiens
Source: Harmonizome dataset CM4AI KOLF21J CRISPRi Gene Perturbation Atlas
Set type: gene perturbation
Association: gene-gene perturbation associations by differential expression of gene A following perturbation of gene B
Measurement: gene expression by RNA-seq

Increased expression (258):
ZSCAN5B, OLIG3, MANSC4, DRAM1, FLI1, ADAD2, C19orf38, OTUD6A, SUSD2, SFTPB, SNPH, TNS4, SLC16A9, SLC16A6, SLC22A13, ADGRE3, RSPH6A, ZFP57, FOXA2, BTLA, TM4SF1, SOX18, NME8, GJB3, LRRC56,
OR2J2, RGPD3, CRX, CPB2, TWIST1, EBI3, CHTF8, CCR10, CD38, LKAAEAR1, TMEM88, DNAH8, ANGPTL5, ANGPTL7, IFITM10, HRG, GPR78, PRSS22, FABP12, ADAT3, HIPK4, HEPHL1, GALR3, ITIH2, PRR22,
ARHGEF25, TIE1, LHX1, ACRBP, SDSL, SPATA31G1, SCN4B, KRT86, SRGN, LMNTD1, ABCC11, TMPRSS4, PROX2, RASD2, OR52E4, RNF183, ASIC1, PNLIPRP2, ST6GALNAC1, RAG1, ZC3H11C, THSD8, MAP3K4-AS1, SEPTIN12, IRAG1,
MATCAP2, LORICRIN, RAB6D, CFAP65, RIPOR1, GBP4, GDF5, PNPLA1, SAMD11, LIPK, ATP13A4, OR2A7, CD300E, ERAS, FAM3D, RAET1E, ARHGDIB, P2RY6, TMPRSS11E, UPK3A, ACOT1, FOXD1, IL15RA, GSTK1, PRRT4,
DRAXIN, SIM2, ZIC4, PSAPL1, AXDND1, CCDC17, TUBA3D, C1orf87, PCDHB10, SLC6A3, AKR1B10, CISH, CXCR5, ADGRD1, RTBDN, TIGD3, OR14J1, KLHL41, SPHKAP, RNASE11, RESP18, PIH1D2, C1orf105, PHLDA3, NYX,
CLEC1A, RNF112, HCRT, DQX1, P2RY13, GNMT, DMRT1, PLET1, FAM209B, GTF2A1L, TTC9B, DCDC2B, DRD2, PCDHGA4, SFRP4, IFITM5, GRIN3A, ZNF843, RELN, ISL1, SPATA4, LRRC3, OCM, TMED6, CPA3,
RETNLB, CLEC4D, SAMD7, IL1A, TGM1, CMPK2, EPO, EPX, STMND1, LPAR6, KLHDC1, ZNF835, MAPK15, OR13A1, ZPBP, NPM2, ROM1, IFNK, C10orf90, LRRC31, ANKRD2, TRHR, PHOX2A, SIDT1, GOLGA8T,
TMEM86A, PATE2, ZMYND15, CPN2, DUSP26, MEIS2, PCDHGB1, LMX1B, GABRD, POU4F1, COL11A2, PCDHGB7, NAT2, FKBP1C, TMEM150B, TTC29, KCNK7, LPAR2, MTMR3, TBCK, SYNPO, CCDC183, NFYC, ONECUT1, OAF,
TRPC6, GPR108, GPR158, CSNK2A2, TNFAIP3, RNF43, MYBBP1A, PPP1R17, UNC79, CDK16, GNL2, CACNA1A, HLA-DOA, PET100, PSMB8, DLG5, ZNF763, WDR4, LITAF, NFRKB, IFFO2, NANS, TTYH2, PKP4, NOSIP,
HOMER1, TMCC1, PNKD, HDGFL2, GSPT1, PCTP, RRM2B, RIMS3, FBXL19, TRANK1, GNG12, RBX1, ITGA2B, PSAP, COPS7B, APLF, PSTPIP2, AKAP12, CCDC25, PPP2R5E, SLC26A2, MIER3, PACSIN3, ANKS1B, BCL7B,
USP28, PIP4K2B, WRAP73, S100A16, SLC8A1, GOLPH3, TNNC1, CAPG

Decreased expression (130):
KANK3, KCTD6, THBS3, PEX11G, APOB, PCDH17, SULT1A3, SALL2, SAMD4B, GNPNAT1, MED19, SERF1B, ALOX12B, MICALL2, MSANTD7, FIGNL1, FRS3, H2AC13, ARL5A, TRIM5, IFT52, SLC7A3, HTATSF1, CHMP6, ZNF573,
RNF38, OPLAH, FGF8, RNASE1, IQCN, TFF3, RELT, PCDHB12, AGA-DT, TBKBP1, RGPD1, FGF22, CFAP74, SMARCAD1, TBX15, GCNT7, ANGPT4, GSTM2, NLRP14, TMEM229B, MTRR, HEY1, CRACDL, CLC, VMAC,
CTF1, SLC22A23, RIPOR3, FEZF1, COL28A1, TMEM74B, NPTN, C6orf163, HOOK1, TNNI3K, SLITRK3, GNGT2, GARIN1B, PROK2, PIGU, ZNF827, ZNF530, KCTD10, CSNK1A1, SCN4A, ARPP19, NDUFAB1, CCNY, PDSS1, CCNH,
CDH1, ANKRD13C, ABCC10, WDFY1, ATP1A1, MED18, HSDL2, TMOD1, HAP1, EFNA1, SPDYE18, SAPCD2, PER2, USP18, SMARCD3, IDH3G, METTL9, TEX264, USP46, TXNDC12, NFATC2, FDFT1, GARRE1, NOP2, FLYWCH2,
DDX42, EEF2, CCT7, ZNF202, FBXW4, FBN2, MIEF2, PVALB, SLC5A12, PPP1R1B, SEZ6, KIAA1328, SLC1A3, RAB5IF, KRABD5, SLC25A23, NAP1L2, ESRRA, NDUFV2, RPRML, ERI3, ZNF292, HYOU1, NEK11, FAM204A,
UTRN, PIH1D1, MAP3K13, USP43, KMT5A

Set: YEATS2
YEATS domain containing 2. YEATS2 is a scaffolding subunit of the ADA2A (TADA2A; MIM 602276)-containing (ATAC) histone acetyltransferase complex (Wang et al., 2008 [PubMed 18838386]).[supplied by OMIM, Apr 2010] (NCBI Entrez Gene Database, 55689)
